CRCGN008_HEPG2_24H:M20
Homo sapiens, Harmonizome dataset Carcinogenome Chemical Perturbation Carcinogenicity Signatures

ampicillin 17.0 um perturbation at 24 h in HEPG2 (Carcinogenome)

Set type: small molecule perturbation
Association: gene-small molecule perturbation associations by differential expression of gene following small molecule perturbation
Measurement: gene expression by L1000 assay

Increased expression (54):
STK10, CGRRF1, HLA-DMA, GFOD1, E2F2, FZD7, NUDT9, SMIM40, SNAP25, EGF, HLA-DRA, KCNK1, VGLL4, SRC, STIMATE, EVL, CEBPD, HLA-DRB3, CHN1, CDKN1B, GPATCH8, HLA-DPA1, CTSL, VCAM1, CCNH,
TAC4, BBX, NOSIP, CHEK2, HLA-DRB1, SLC2A8, YTHDF1, CEBPZ, RETREG3, CYP24A1, GABARAPL2, TRMT13, HSPA1A, LSP1, CEP57, YIF1A, COL11A1, MKNK1, NCAPH, BTAF1, RHD, TMEM39A, BTN2A2, LTF, WT1,
CUZD1, NSUN5, RPS6KA1, APPL1

Decreased expression (52):
CASP7, OXA1L, LSM5, ENOPH1, PCNA, C2CD5, CNDP2, ALDH1A1, MTFR1, ST6GALNAC2, GDPD5, GDF15, MAPK13, SNX11, CRK, CAB39, EVA1B, COXFA4L2, ATP8B1, DBNDD2, PUDP, SLC6A3, NUP54, YY1AP1, TRPM4,
ZNF358, RCHY1, MTMR6, CHEK1, AVL9, ARHGEF16, PIAS3, STS, ETS1, LY96, EBI3, PRR16, EXOC3, GALNT6, SLC36A1, DNASE1L1, KCNJ2, POLR1E, FAM13A, ITPRID2, MAOA, TFF3, ETHE1, PLEKHA5, LTK,
EPB41L4B, SUCLG2
